# Atazanavir (sulfate)_RKO

Organism: Homo sapiens
Source: Harmonizome dataset Tahoe Therapeutics Tahoe 100M Perturbation Atlas
Set type: drug perturbation
Association: gene-drug perturbation associations by differential expression of gene following drug perturbation
Measurement: gene expression by RNA-seq

Atazanavir (sulfate) perturbation in RKO cell line (Tahoe Therapeutics)

Increased expression (100):
PABPC1, ITGB1, MCL1, EEF1A1, JMJD1C, HDAC9, LAMB3, NUP58, NFAT5, HSP90B1, HNRNPA1, PTK2, GOLGA4, KDM6A, RPS6, SRRM2, IGF2BP2, EIF1, RTN4, SPTAN1, CAPRIN2, P4HA1, UBA6, RB1CC1, USP34,
KMT2C, DGKI, SETD5, RPL7, ENO2, RPL3, ABL2, SERPINE1, UBR5, HIVEP2, PICALM, WDR26, HSPA9, GOLGA2, CREB5, PGK1, ERO1A, PSME4, PRRC2C, PHC3, KDM2A, ACTR3, MYH9, LDHA, SBF2,
WDR43, TM4SF19, SET, ZBTB43, ANO6, DSCAM, KTN1, SRPK2, WAC, NDRG1, SEC31A, IL6ST, ABI1, UAP1, GAPDH, GBE1, PPP1R15A, ZFAND3, TEAD1, TOP2A, PIAS2, PCBP2, CALU, TM9SF3, HMGA1,
ERBIN, ARIH1, CORO1C, HUWE1, USP24, ACTG1, C1orf52, CRY1, TMF1, BIRC6, BRD2, SREK1, FAM120A, NAV3, NF1, KMT2E, FAM91A1, TTC17, ADAM17, CHD1, COPA, SPRED2, CTTNBP2NL, TSR1, OGA

Decreased expression (100):
ZNF438 DLC1 HSP90AA1 HSPA5 STAT1 SEMA3A IFI16 HMGA2 AHNAK TTR C2CD2 SMURF2 ARHGAP22 HSP90AB1 MTAP IMMP2L SPIDR BNC2 TCF12 CMSS1 PARP14 HNRNPA2B1 MTDH ALCAM SP100
RPS24 GPHN RIGI RPL35A HSPD1 RPLP1 BZW1 ACACA ANXA2 SCD RPS27A TM4SF1 TUBB4B TMSB10 UGGT2 STARD13 PRKDC ZEB1 MTHFD1L MX2 DDX5 ISG15 NFIA ZC3H12B RPL4
EIF3A MX1 FRMD6 RPL38 UBB DNAJA1 EXOC4 ZC3HAV1 LRBA SAMD12 CD44 RPL23 IQCJ-SCHIP1 CDK6 VWA8 VPS13B DDX3X HMGB1 MCM4 ZFP36L1 TRIM56 CHD9 CAST MAML3 IFI6
TASP1 ANTXR2 PRKCE FARP1 FOXP1 PROCR FAF1 GNAS S100A2 SAMD9 RPL35 YWHAB BMAL2 EIF2AK2 IGF2R NUP214 ACSL4 COA1 PTPRK TUBA1B FRMD5 DDX60L G0S2 SUMF1 ZFHX3
